Gene set: LJP009 PC3 24H-sunitinib-3.33
Species: Homo sapiens
Database: Enrichr library LINCS L1000 Chem Pert
Set type: genes differentially expressed after treatment with a drug or compound
Resource: https://clue.io/

Up-regulated or higher (79):
SLC7A5, H2BC8, BAG2, RBP4, TAX1BP3, F3, ANXA3, KIF20A, HP, RFTN1, SOCS2, CXCL3, DHCR24, APOA2, CHAC1, PTTG1IP, NTS, CDH2, CCNB2, CXCL2, RCAN1, MID1, ETS2, SYNCRIP, CCN1,
NNMT, GARRE1, PLK1, MICAL2, THBS1, GAS6, KLHDC10, HACD1, MTF2, CLSTN1, FGG, DNAJB6, S100P, ITGA6, EPB41L4B, MT1E, TCL1A, PROM1, ZCCHC14, THSD7A, AFP, CLIC3, ATF3, ELF5, OAT,
CHIC2, CRISP3, CCND2, PPM1H, DLC1, TBL1X, SERPINA5, SLC7A1, PXDN, AURKA, CXCL8, RAB32, PLK2, NUP98, RRS1, ARL4A, PHACTR2, CCN2, ATP1B3, SMAD7, SATB2, ANKRD27, TAGLN, TACC2, PODXL,
NEBL, UBAP2, KAZN, AMFR

Down-regulated or lower (123):
A2M, ABCC3, ADAM28, AGA, AHR, AKR1B10, AKR1C1, AKR1C2, AKR1C3, AKR7A2, ANXA4, ARMCX6, AZGP1, BHLHE41, C1R, C6orf62, CAMK2N1, CCNE2, CD58, CD59, CDK1, CFH, CLCA2, COL3A1, COL6A1,
COXFA4L2, CP, CPE, CTSH, CTSK, CXCL14, CYB5A, DCN, DEPP1, DPP4, DPYD, DUSP6, DYNLT3, EAF2, ENO1, ENO2, ETV1, FAM13A, FAM162A, FEZ2, FIS1, FRZB, GALNT6, GMNN, GRB7,
GRIA2, GSDMB, GSTT1, GUCY1A1, GUCY1B1, GUSB, H4C3, HES1, HLA-DQA1, HMGA2, HOXB2, HPGD, IGFBP2, IL13RA2, IPO13, ITIH5, KCNMA1, KCNN4, KRT6B, LAMA3, LPAR6, MAGED1, MCM2, MCM5, MCM6,
MDK, MMP1, MSMB, MTMR11, NDRG1, NDRG2, PCNA, PFN2, PGK1, PLA2G4A, PLIN2, PTPRO, RAB13, RAD51AP1, RCAN2, RFNG, RGS5, RNASE4, RRM2, RSRP1, SDC1, SLC15A2, SLC6A8, SPRY1, STEAP1,
TFAP2B, THBS2, TM9SF3, TMEM176B, TMEM45A, TOMM70, TOP2A, TOPBP1, TP53TG1, TRIB1, TRIM2, TSC22D1, TSPAN8, TUSC3, TXNIP, UBE2A, UBE2C, VEGFA, WFDC2, WNT5A, WSB1, ZNF395, ZWINT
